# CLC

Organism: Homo sapiens
Source: Harmonizome dataset CM4AI KOLF21J CRISPRi Gene Perturbation Atlas
Set type: gene perturbation
Association: gene-gene perturbation associations by differential expression of gene A following perturbation of gene B
Measurement: gene expression by RNA-seq

Increased expression (281):
ABCC9, GLUD2, ATG9B, HES3, OR2B6, CCNB3, RRAD, SIRPB2, PDZD9, PLCH2, MSC, TUBB1, NEU4, TNFSF10, CD163, TXNDC8, LY86, NAPSA, DNAJC5G, DNAJC5B, SLC6A1, CARD18, NPAP1, ZSCAN5B, VWA5B2,
ROBO4, IGFL2, SPATA31A6, CD1D, TRIM77, NRROS, VCL, GYS2, LDHC, SPACA5, MYL7, ITIH6, KCNU1, PRDM1, SLC22A6, STEAP4, GAD1, NR4A3, CLCF1, CPLX1, LGALS4, TRPV2, PTGER2, GMFG, MS4A15,
KCNE4, CRH, C8orf74, SYCE3, LRRIQ4, LONRF3, GNRH2, MUC20, CAPS, FGF7, CATSPERH, DNAAF8, CCDC198, CCN5, LOC112694756, PHF24, SELP, GNGT2, MYH8, HEY1, APOBEC3H, TMPRSS3, ZNF729, TMEM190, CALHM5,
PLPP4, TNS1-AS1, IRF2-DT, RPS21-DT, CIMAP1D, LOC124906010, SPAAR, GREP1, H4C12, H4C14, H3-7, SERTM2, CFAP206, PCARE, HNF1B, LTF, OR8D4, TNFRSF1B, LGALS7B, GGT5, RHOXF2, FOXD2, PVRIG, TBX22, ZNF98,
CES3, MEP1A, PIGZ, FAM90A26, GOLGA6L4, CXCL16, BEST3, GDF9, LRRC73, STARD6, C3, UTS2, CELA2A, PIWIL3, FAM186A, KLRF1, TPTE, ZNF575, OR2A12, ENPP6, SMIM22, LCT, SPHKAP, LRRC3, SMIM17,
NT5DC4, RBM24, CAMK2B, CAMK2A, MR1, B4GALNT2, RFPL1, JARID2, PRSS33, TMEM102, LRRC46, KCNK7, SYNGR4, B4GALNT1, RSAD2, HPD, HPX, HOXD1, EMP1, HOPX, FAM209A, CAGE1, PCDHGA3, IL1B, HCLS1,
P2RY13, FIBIN, ANKS4B, FBXO40, IL9R, PRPH, NPFFR1, ZNF843, SLC11A1, CPA4, FBXO47, CD248, MUC13, GPR68, TCF21, TTC36, CXCR2, ADRB2, CFB, EIF4E1B, LMX1B, CACNA2D4, KCNA7, CCNI2, SLX1A,
OR10G3, SNAI2, GRM6, PITX3, PITX2, LPA, FOXG1, CEACAM20, KCNK16, TRAF3IP3, TRPM5, KCNA5, CDH22, CD28, CD27, PTGDS, DAPL1, OR4D10, PRTN3, ZIM2, PLGLB2, POU3F3, ORM2, PLA2G2A, SERPINB7,
SLC30A10, CITED1, CARNS1, RASA4, DDX4, PSORS1C1, CEACAM16, PDCD6IP, LIMK2, ATP8B2, C17orf100, MYH2, PTRH1, SEC23A, DOLPP1, SLC24A1, SMYD5, GRK3, SUMO2, SLC7A5, DCAF6, TCL1B, COCH, NTPCR, TOMM40,
EVI2B, TICAM1, CSE1L, TTLL13, THEM6, DLL3, SLC23A2, GPR107, OXA1L, NID1, GINS2, FERRY3, DIAPH2, CCNJ, CATSPER2, WAC, ABCB9, H2BC26, WFDC10B, TRIM59, TMCC3, SZT2, ZNF341, PCNX1, CYP11A1,
KLHL12, POLR2D, MAPRE2, CACNB1, PPARD, COL4A4, SLC36A4, ZDHHC24, ARID4B, CYRIB, TRO, DMAC2L, UCP2, STRIP2, CMKLR2, USP5, AKR1E2, PCNA, SSC5D, TMEM200C, LYPD3, C18orf54, ADAP2, RPL22, CPN1,
SH2B1, STON1, TSNAXIP1, ZDHHC14, ECI2, NUP42

Decreased expression (118):
- TEX46 (testis expressed 46)
- COA7 (cytochrome c oxidase assembly factor 7)
- BRINP2 (BMP/retinoic acid inducible neural specific 2)
- C2orf80 (chromosome 2 open reading frame 80)
- ZNF324 (zinc finger protein 324)
- TUBA4B (tubulin alpha 4b)
- GPR108 (G protein-coupled receptor 108)
- ATP1A4 (ATPase Na+/K+ transporting subunit alpha 4)
- SPN (sialophorin)
- TNFSF9 (TNF superfamily member 9)
- CHRNA10 (cholinergic receptor nicotinic alpha 10 subunit)
- CNTN2 (contactin 2)
- ARGFX (arginine-fifty homeobox)
- TRPM1 (transient receptor potential cation channel subfamily M member 1)
- RAD21 (RAD21 cohesin complex component)
- FBXO4 (F-box protein 4)
- FAM90A1 (family with sequence similarity 90 member A1)
- ALDOB (aldolase, fructose-bisphosphate B)
- GSG1L (GSG1 like)
- ACSL5 (acyl-CoA synthetase long chain family member 5)
- NHLH1 (nescient helix-loop-helix 1)
- PARVG (parvin gamma)
- CCDC121 (coiled-coil domain containing 121)
- IL17RB (interleukin 17 receptor B)
- CYP3A7 (cytochrome P450 family 3 subfamily A member 7)
- COL6A6 (collagen type VI alpha 6 chain)
- TFPI (tissue factor pathway inhibitor)
- OR2A5 (olfactory receptor family 2 subfamily A member 5)
- ARHGDIG (Rho GDP dissociation inhibitor gamma)
- MILR1 (mast cell immunoglobulin like receptor 1)
- NPSR1 (neuropeptide S receptor 1)
- SHOX (SHOX homeobox)
- CRHR1 (corticotropin releasing hormone receptor 1)
- TRHR (thyrotropin releasing hormone receptor)
- CDC20B (cell division cycle 20B)
- GABRR1 (gamma-aminobutyric acid type A receptor subunit rho1)
- PLCD4 (phospholipase C delta 4)
- CDHR4 (cadherin related family member 4)
- CLUL1 (clusterin like 1)
- CKMT1A (creatine kinase, mitochondrial 1A)
- TBC1D22B (TBC1 domain family member 22B)
- B3GALT6 (beta-1,3-galactosyltransferase 6)
- SPICP3 (Spi-C transcription factor pseudogene 3)
- GPSM1 (G protein signaling modulator 1)
- IER3IP1 (immediate early response 3 interacting protein 1)
- ABCG2 (ATP binding cassette subfamily G member 2 (JR blood group))
- TOR4A (torsin family 4 member A)
- FBXO28 (F-box protein 28)
- CHUK (component of inhibitor of nuclear factor kappa B kinase complex)
- RPS6KA1 (ribosomal protein S6 kinase A1)
- ALG8 (ALG8 alpha-1,3-glucosyltransferase)
- GOLIM4 (golgi integral membrane protein 4)
- CDC37 (cell division cycle 37, HSP90 cochaperone)
- DBR1 (debranching RNA lariats 1)
- ARMH4 (armadillo like helical domain containing 4)
- FOXL2NB (FOXL2 neighbor)
- NIPAL2 (NIPA like domain containing 2)
- TMEM185A (transmembrane protein 185A)
- TMEM37 (transmembrane protein 37)
- GATAD2A (GATA zinc finger domain containing 2A)
- NEDD4L (NEDD4 like E3 ubiquitin protein ligase)
- MFGE8 (milk fat globule EGF and factor V/VIII domain containing)
- RPL31 (ribosomal protein L31)
- TRAPPC8 (trafficking protein particle complex subunit 8)
- SURF1 (SURF1 cytochrome c oxidase assembly factor)
- LSM5 (LSM5 homolog, U6 small nuclear RNA and mRNA degradation associated)
- HTRA3 (HtrA serine peptidase 3)
- KLK8 (kallikrein related peptidase 8)
- ZNF688 (zinc finger protein 688)
- ERBB2 (erb-b2 receptor tyrosine kinase 2)
- PLEKHO2 (pleckstrin homology domain containing O2)
- SNRPB (small nuclear ribonucleoprotein polypeptides B and B1)
- ZNF367 (zinc finger protein 367)
- FAM169A (family with sequence similarity 169 member A)
- MINDY1 (MINDY lysine 48 deubiquitinase 1)
- LIMA1 (LIM domain and actin binding 1)
- AP2B1 (adaptor related protein complex 2 subunit beta 1)
- RRM1 (ribonucleotide reductase catalytic subunit M1)
- MRPL41 (mitochondrial ribosomal protein L41)
- PSMB2 (proteasome 20S subunit beta 2)
- SLC10A1 (solute carrier family 10 member 1)
- CEACAM19 (CEA cell adhesion molecule 19)
- CCDC175 (coiled-coil domain containing 175)
- KCNJ3 (potassium inwardly rectifying channel subfamily J member 3)
- ADAM11 (ADAM metallopeptidase domain 11)
- HEMK1 (HemK methyltransferase 1, mitochondrial release factors N(5)-glutamine)
- TMEM74 (transmembrane protein 74)
- HPS6 (HPS6 biogenesis of lysosomal organelles complex 2 subunit 3)
- PYY (peptide YY)
- NDNF (neuron derived neurotrophic factor)
- POLR2G (RNA polymerase II subunit G)
- UQCC3 (ubiquinol-cytochrome c reductase complex assembly factor 3)
- ART3 (ADP-ribosyltransferase 3 (inactive))
- PGLYRP1 (peptidoglycan recognition protein 1)
- GXYLT1 (glucoside xylosyltransferase 1)
- CUL4B (cullin 4B)
- PPP1R1B (protein phosphatase 1 regulatory inhibitor subunit 1B)
- ZNF672 (zinc finger protein 672)
- GPAM (glycerol-3-phosphate acyltransferase, mitochondrial)
- UCHL3 (ubiquitin C-terminal hydrolase L3)
- MRPL52 (mitochondrial ribosomal protein L52)
- FAM53C (family with sequence similarity 53 member C)
- WBP1L (WW domain binding protein 1 like)
- CCDC127 (coiled-coil domain containing 127)
- CAPZA1 (capping actin protein of muscle Z-line subunit alpha 1)
- SLC30A8 (solute carrier family 30 member 8)
- KIF17 (kinesin family member 17)
- GDF3 (growth differentiation factor 3)
- RCSD1 (RCSD domain containing 1)
- CHD3 (chromodomain helicase DNA binding protein 3)
- CCDC158 (coiled-coil domain containing 158)
- BEND5 (BEN domain containing 5)
- PLAC1 (placenta associated 1)
- CDNF (cerebral dopamine neurotrophic factor)
- NUDT2 (nudix hydrolase 2)
- TFG (trafficking from ER to golgi regulator)
- SLC38A4 (solute carrier family 38 member 4)
- AGRN (agrin)
